Gene set: BF-72-LI04_10uM
Species: Homo sapiens
Database: Harmonizome dataset NIBR DRUG-seq U2OS MoA Box Gene Expression Profiles
Description: Dose=10uM, CID 44327160, DP-IV) Inhibitors;DPP-IV;Dipeptidyl Peptidase IV (CD26 targeting DPP4 (Novartis, 44327160)
Link: https://pubchem.ncbi.nlm.nih.gov/compound/44327160
Set type: drug perturbation
Association: gene-drug perturbation associations by differential expression of gene following drug perturbation
Measurement: gene expression by RNA-seq

Increased expression (12):
PQBP1, DAD1, FBXW5, PSMC3, CST3, RPL31, RPS16, TMEM151B, UBC, RPS29, RPS21, RPL35

Decreased expression (1):
SENP1
